Perturbed factor: ERG (DataSet_01_216)
Organism: Homo sapiens
Source: KnockTF
Method: differential expression after knockdown or knockout of a transcription factor or cofactor; direction is not given

Most changed genes, in the source's order (500):
RLN1 HEPACAM2 ORM2 FFAR4 ZC3H12A ATOH1 ARHGDIB LRRTM4 ADGRF5 CCN3 CRISPLD1 PAPSS2 FLJ39080 PLA1A BBS4 MGP ACKR3 ANXA1 SYNGR4 WNT2 RELN SLC2A12 ADAMTS1 REG4 NTN4
NEFH KLK12 ASCL1 BAMBI COL5A2 BRINP1 CDKN1C TFF1 MYLK IRS2 KIF16B PCDH19 ADGRG6 WNT5A CRIP2 PARM1 ACTA2 DLX5 RDH12 TLE4 CA8 TSC22D3 HLA-DMB ASZ1 ANXA10
VTN BTNL9 RLN2 EPAS1 PLOD2 SCUBE2 CA5B SLC2A3 FAM107A SLC45A3 MME SIPA1L2 VLDLR SPOCK2 TMEM158 RASD1 HES6 AFP MICAL2 RNF144B RASSF6 GSTO2 AMER3 CDC42EP3 CLSTN2
GUCA2A CLEC3B GALNT18 CYP1B1 HIVEP1 TRIM53AP RUNDC3A DMRTA1 MIR92A2 TMPRSS2 PI15 PDLIM1 GHR AQP12A SLC6A17 KCNS3 RGS7 UGT2B10 IRS1 TIAM1 MAGEH1 SLC4A11 SEC14L2 HPGD H2BC21
REEP1 F3 SIRT4 FZD8 IGFBP3 SELENOV CDH3 ENDOD1 XAGE1B SLC4A4 NR0B1 CA4 LPXN PTPRM ETS2 DNASE2B HSD17B14 GNMT GCG FAS TJP3 BCAS1 THBS1 CPE DEPDC7
TEAD2 RCAN3 APOD ATOSB IRF8 NLGN1 USP51 SDC4 BCO1 FAM135A FLRT3 KCNMA1 FAM81A CCDC74A FZD4 BRAF STK32A SLCO5A1 SYT13 TMEM45B GFI1 SAMD13 LAMB2 CBLC MYBPC1
MMP11 FAM135B LPL HBM TGM2 MATN2 ROR1 TUBB3 TLL2 MPL EPHB6 LFNG DACT3 CDC14B TP53INP2 ZDHHC14 SPAG6 LGALS14 TRPV6 TRIB2 PRICKLE1 INSM2 PPARG SLC30A4 MEGF6
EFHC1 SLC20A2 CACNA1G ENC1 SPRY1 MYO5A SEZ6 NPY6RP ALDH1A3 RCOR2 CA12 PRR16 LRRC24 SPINK1 SMARCA1 AGT HSD17B6 MAFB BCHE RRAGB HES1 WIPI1 MYB GREM1 KCNH8
CA2 PRSS23 EID3 AZIN2 GP2 SERPINF2 LUM CCDC74B LMCD1 HMGCS2 RHOJ ACADL ELF5 GPX3 ARHGAP10 ERO1B LIN7B LINC00161 ST6GAL1 SLC38A4 ELK4 SLC10A4 DUSP18 GDAP1 ANXA2
ITPR3 ZNF354B PLA2G4B CDKN2B ST7 PTGER4 OTULINL DDAH2 OR7G3 TEX15 ARK2C CAMK1D FOLH1B FAM43A SYT10 TAF4B SH3BP1 H4C8 THRB NIT1 HSPA12B ZNF532 SLC7A14 FURIN SERPINI1
UST BIN3 ASB9 DUSP5 CDH7 DISP1 MINAR1 AOX1 TUBA3E PIGZ PLEKHA8P1 NEU1 TTR PRUNE2 RAB32 SLC22A15 CD38 ARG2 AQP3 ANGPTL2 KRT19 H3C3 H3C14 IGFBP5 FKBP1B
H2BC9 SIX2 SCNN1A TARP G0S2 MCOLN2 SYTL4 NTF3 ENPP4 CCKBR SMPDL3A ANTXR2 CABP7 GSTA1 CNTNAP2 H2AC6 CPNE8 GPC2 NXPE3 MAP3K13 TAGLN ERG SH3GL3 KCTD21 GLIPR2
HSD11B2 HOPX AMHR2 H3C13 LOC220930 HOXC9 CRISP3 LYPD3 ZNF574 ZMIZ1 CDKN2C SC5D SERPINE2 DYNLRB2 CTTNBP2NL ZRSR2 OAF DNER LOC340357 SLC16A6 TMEM229B PRR15L ABHD15 PEX11A KIFC3
PPAN-P2RY11 ZNF835 PPFIA2 CDH10 MIR1266 PPP1R12B ORAI1 KLKP1 HSPB1 BCL11A RASSF2 RWDD2A LIPJ CHST9 LOC389705 PPP2R5B MTBP ODAM AGAP2-AS1 SLC16A9 GDA RABEP2 H2AC13 FXYD5 SLC1A7
KLHL20 TGFA CAPN5 OR10J3 GLYCTK CYP26B1 PLEKHH1 TOX RNFT1 GLUD1 KLK3 AUTS2 CEMP1 GPBAR1 N4BP2L1 CHIC2 TRIM47 SLPI UGT2B15 SVOPL MAMLD1 RAPGEF5 PPP3CA-DT IL1RAPL1 CHD7
CENPBD1P ZFP36L1 TNFRSF19 SOWAHA QTGAL AIDA TXNRD2 PLPP1 APOL3 H2BC5 MTCL1 PLK2 PLEKHH2 PIGH RANBP3L DNAJC16 GATA1 ITPRIP FAM3D IL20RA ADCK5 ABCA4 HEPACAM ZSCAN31 RASSF3
IDH1 CHN2 PNMA1 STEAP1 ERP27 SLC2A5 NCOA7 RGS1 MOGAT3 SNORA37 MAML3 FCHSD2 ALOX15 NPR3 KNG1 LY6K HBA1 CRAT SOX2-OT PLAAT3 SNORD10 KLK15 KDM6B AHNAK LRRCC1
RPA4 RBP4 LIFR H3C15 SLC16A3 CARTPT ID2B TMEM26 PANK3 ACSL5 CENPP SLC17A1 MIR593 ENPP3 ZNF184 ADORA2A PGM2L1 NBL1 H2AC4 SMOC2 NPW FJX1 ATP8B2 RTN1 APBA2
YBX3 BACE1 UGT2B17 KLK14 SEC61A2 NUDT8 AGR3 ADAMTS3 NWD1 RNF170 LY96 LOC100189589 PIN4 AGMAT UXS1 MSMO1 HBEGF NBPF4 MACROD1 EXPH5 TRPC7 PGPEP1 FOXI3 IGF1R MAGEA5P
MIR204 PLEKHA6 APOA2 FNIP2 STAB1 RNU5D-1 SERTAD3 TMEM178A OSR1 PIAS3 DEFB124 FGD3 GNAI1 ST3GAL4 THSD7A KLRG1 NBEAP1 KIAA0232 HSPB8 CYBB GHRL PLK3 ADGRV1 FAM78A MIR32
